Gene list: neurofibromatosis DOID-8712 mouse GSE1482 sample 666
Species: Mus musculus
Database: Enrichr library Disease Perturbations from GEO
Study: GSE1482
Set type: genes differentially expressed in disease samples or models against controls
Resource: http://www.ncbi.nlm.nih.gov/geo/

Up-regulated or higher (282):
Rogdi, H2-T18, Hsp90b1, Ube2g1, Mrps14, Timm13, Coro2b, Tomm34, Ddr1, Sgk1, Nckap1, Mapre3, Eif4a2, Calm1, Nptn, Bnip3, Jph3, Ptk2b, Pclo, Sptbn2, Ncdn, Chpf, Cd81, Ly6c1, Prnp,
Mfge8, Ptms, Tpt1, Slc12a2, Arf5, Grin1, Gabrb1, Igsf8, Fezf2, Alg2, Psmd3, Aldoa, Hagh, Myadm, Ly6e, Ca2, Klc2, Scd2, Prkar1a, Mt1, Neurod2, Ak1, Oxct1, Rab6a, Mobp,
Morf4l1, St6galnac5, Mal, Pacsin1, Stxbp1, Mt2, Aldoc, Ncor2, Rbm42, Epn2, Cox6c, Actg2, Ppp3ca, Lrp1, Septin7, Actr3, Gm10845, Eno2, Praf2, Rnf10, Wdr1, Adcyap1, Hsph1, Psd, H2af-ps2,
Actr2, Ilrun, Tuba1c, Rhob, Pdap1, Mypop, Arhgef25, Dbndd2, Ypel3, Ldha, Ppp3r1, Hspa5, Isca1, Paqr7, LOC674800, Marcksl1, Gstm5, Pvalb, Hsp90ab1, Cx3cl1, Mbp, Git1, Nrgn, App, Capzb,
Chgb, Cort, Bnip3l, Npdc1, Ryr2, Vsnl1, Epn1, Eif4g3, Tmsb4x, Ociad1, Rnasek, Bbln, Dlg4, Prkaca, Rabac1, Vmp1, Eef1a2, Cog6, Hpca, Snap25, Ddb1, R3hdm1, Grina, Uqcrq, Cpe,
Plppr2, Nomo1, Tuba4a, Ndufa13, Cpne6, Gm2a, Ndufs2, Ctnnd2, Cldn11, Aimp1, Ndrg4, Ank3, Pcbp1, Eps15, Scn1b, Cadps, Ttr, Lamp1, Atp6v0d1, Pkm, Gpr37l1, Lrrc58, Itm2b, Ywhah, Tsc22d4,
Septin5, Dnaja3, Ttc3, Dync1h1, Cdk16, Plk2, Atxn7l3b, Mag, Cox6a1, Thy1, Nptx1, Stx1a, Fscn1, Cltc, Arpc4, Entpd4, Retreg2, Erdr1x, Atp6v1a, Gsn, Rxrb, Ski, Sec16a, Kcnab2, Lmo4,
Schip1, Rpl41, Calm3, Wdr5, Sncb, Slc7a5, Cs, Sst, Tmed9, Gabarap, Aplp2, Rnf208, Glrb, Nisch, Mrfap1, Eid1, Ubl3, Cst3, Serpini1, Rgs14, Mog, Npy, Rap1gds1, Cacnb3, Cck,
Polr2a, Sh3bgrl, Adgrl1, Ndufa7, Tubb4a, Kalrn, Bcl6, Mir686, Pgam1, Npepps, Plp1, Osbpl1a, Prkce, Xbp1, Dynll1, Dnm1, Fkbp1a, Cd164, Mff, Add1, Flot1, Hsp90aa1, Pcbp2, Enpp2, Cyc1,
Atp6v1d, Bin1, Dld, Nfib, Gabrg2, Fth1, Ywhaz, Ndrg1, Ppp2r5a, Zbtb16, Mcrip1, Gatm, Zbtb35, Tcf4, Pdha1, Tspan7, Smdt1, Tuba1b, Arpc3, Syp, H2bc4, Cfl1, Zfp94, Ywhag, Csde1,
Wbp2, Actg1, Pcdhga10, Calm2, Ccn3, Herc1, Becn1, Prkcb, Atp6v1c1, Ptma, Prkcg, Tagln3, Suclg1, Rtn1, Snx3, Mt3, Nell2, Bok, Aamp, Atp6v0c, Tmem259, Spock1, Scx, Arl2bp, Cbx6,
Clptm1, Palm, Arpc2, Ptov1, Arhgap39, Vamp2, Hspa8

Down-regulated or lower (318):
2610042L04Rik, 2610524H06Rik, Acaa2, Ache, Actb, Ago2, Agt, Ahi1, Ank, Ap1ar, Ap3d1, Ap4s1, Apba2, Apcdd1, Apoe, Aqp4, Arfgap2, Arl6ip1, Arxes2, Astn1, Atad1, Atl2, Atp1a1, Atp1b3, Atp5f1c,
Atp5f1e, Atp5mj, Atp5mk, Atp5po, Atp6v0b, Atp6v0e2, Atp9a, Atraid, B4galnt1, Basp1, BC004004, Blcap, Bmyc, Bpnt2, Bsg, Calb2, Camk2b, Cd24a, Cdc123, Cdh13, Cfdp1, Cirbp, Ckb, Cldn5, Cmip,
Cnpy2, Cops6, Cox7b, Cox7c, Crmp1, Csnk1g2, Cstpp1, Ctnnb1, Cyfip2, D430019H16Rik, Dbi, Dctn3, Dctn6, Dhx36, Dnaaf10, Dnajc8, Dstn, Dynll2, Dynlt1a, Eif3l, Eif4a3, Elob, Eng, Erh, Fabp3,
Fabp7, Fdps, Fkbp2, Fkbp8, Foxg1, Ftl1-ps2, Rufy3, Fyn, Gabbr1, Gad1, Gap43, Gdi1, Get3, Gfap, Gja1, Glrx3, Gm10221, Gm11353, Gm15772, Gm6570, Gnai2, Gnai3, Gnb2, Gng3, Gps1,
Gria1, Gsk3a, Gtf2f2, H2ac6, H3f3b, Hba-a1, Hbb-b1, Hgs, Hif1a, Higd2a, Hint1, Hivep2, Hk1, Hmgb3, Hmgn1, Hnrnpd, Hpcal1, Hsbp1, Igf2, Jtb, Jund, Kcna1, Laptm4a, Ldhb, Llgl1,
Lta4h, Ly6h, Macf1, Maea, Maf1, Maged1, Maged2, Map1lc3a, Mapk6, Mapk8ip1, Mapt, Marcks, Micos10, Mid1ip1, Mllt11, Mrpl52, Psap, Myl12b, Naa60, Napa, Ndn, Ndrg2, Ndufa5, Ndufab1, Ndufb3,
Ndufb5, Ndufb6, Ndufb8, Ndufv1, Ngef, Nnat, Nop10, Npc2, Nrep, Nucleolin, Id3, Park7, Pcdha2, Pcp4, Pcsk1n, Pdcd5, Pde1b, Penk, Pfkp, Pgk1, Pgrmc1, Pisd, Pja1, Pla2g12a, Plk3,
Plp2, Plpp3, Pnck, Pold2, Ppia, Ppp1r7, Ppp2r2b, Prdx1, Prdx6b, Prepl, Prkacb, Prkar1b, Psma4, Psma6, Psmb3, Psmb6, Psmb7, Psmc2, Psmd1, Psmd4, Psmd6, Ptgds, Ptpn9, Ptprz1, Pura,
Rack1, Rad21, Ran, Rangap1, Rasa3, Rbm3, Rbx1, Reep1, Resp18, Rnaset2a, Rnf167, Rnf5, Rpl10, Rpl10a, Rpl13, Rpl18, Rpl19, Rpl21, Rpl22l1, Rpl23a, Rpl3, Rpl34, Rpl37, Rpl37a, Rpl5,
Rpl6, Rpl7, Rpl7a, Rpl8, Rplp0, Rplp1, Rps11, Rps15a, Rps16-ps2, Rps17, Rps18-ps6, Rps19, Rps2, Rps23, Rps26, Rps27a, Rps27rt, Rps28, Rps3, Rps5, Rps6, Rps7, Samm50, Saraf, Sdhd,
Sec11a, Sec61g, Selenoh, Sfxn1, Sh3gl3, Slc25a4, Slc32a1, Slc4a3, Slc6a1, Slc6a15, Slc6a6, Smim48, Snca, Snrpe, Snrpg, Socs5, Sox2, Sparcl1, Sptan1, Sqle, Sqstm1, Ssna1, Stmn2, Stmn4, Stx12,
Syn2, Tbc1d24, Tbca, Timm17a, Tmed7, Tmem119, Tmem223, Tmod3, Tmsb10, Tmx1, Tnks2, Tomm70a, Trir, Tspan13, Tuba1a, Tubb2a, Tubb3-ps1, Tubb5, Txn1, Txnrd1, Ubc, Ube2v1, Ubl5, Uchl1, Unc50,
Uqcrb, Uqcrc2, Usp10, Usp22, Uvrag, Wars1, Wdr6, Wdr82, Xpnpep1, Xpo6, Xpr1, Ybx1, Yipf4, Zcrb1, Zic1, Zic3, Znrd2, Zwint
